MCF7 AR-42 10NM 24H
Homo sapiens, Enrichr library Sciplex Drug Perturbation Signatures 2025

Set type: genes differentially expressed after treatment with a drug or compound
Resource: https://jaspar.elixir.no/

Up-regulated or higher (498):
AASDH, ABCA12, ABCC5, ABHD2, ABLIM1, ACSF2, ACSS3, ACTG1, ACTN4, ADAR, ADGRG6, ADGRL1, ADGRV1, AFAP1, AFF1, AGR2, AGR3, AHNAK, ANKRD23, ANKRD28, ANXA2, ANXA9, AOPEP, AP1G2, ARAP1,
AREG, ARF4, ARHGAP12, ARID4A, ARID5B, ARL6IP5, ARPC2, ATG14, ATP2B4, ATP2C2, ATP6V0E1, ATP8B1, ATRNL1, B4GALT1, BABAM2, BASP1, BBX, BCAM, BCAS1, BCAS3, BCAS4, BCL2L13, BEX3, BICDL2, BMERB1,
BNIP3L, BRAF, BRD3, BRWD3, BST2, BTBD10, CA4, CALM1, CAP1, CAV1, CBX4, CCDC125, CCND3, CCS, CD2AP, CD55, CD9, CDV3, CELSR2, CERCAM, CGN, CHD4, CHD6, CHD9, CHML,
CHST15, CLDN3, CLDN4, CLIC4, CLMN, CLOCK, CLSTN1, CMBL, CMYA5, CNTRL, COPS3, COX4I1, COX6C, CPEB3, CRABP2, CREBRF, CSRP1, CTBP2, CTNNA3, CTSD, CUEDC1, CUTA, CYFIP2, CYP24A1, DAAM1,
DAD1, DBT, DCAF6, DIAPH2, DIS3L2, DLC1, DLG5, DNAAF9, DNM1, DNMBP, DNMT3A, DSCAM, DSG2, DST, DYNC2H1, EDN1, EGFL7, EGR1, EGR3, ELF3, EMP2, EPB41L5, EPS15, ERBB4, ERRFI1,
ESRP1, ETNK1, FDPS, FHIP1A, FHIT, FKBP8, FLNA, FLOT1, FN1, FNBP1, FOS, FOSB, FOXN3, FOXO3, FOXP1, FRAS1, FTH1, FUBP3, FUT8, FYCO1, FZR1, GATA3, GATAD2B, GDPD1, GIPC1,
GLRA3, GNAI2, GPRC5A, GREB1, GRINA, GRN, GSN, GTF2IRD1, H2AJ, H2BC8, HADHB, HDHD3, HIF1A, HIP1, HLA-A, HLA-B, HMCN1, HSH2D, HSPB1, ID3, IFI27, IFI6, IFITM2, IFITM3, IGF1R,
IGFBP5, IGSF1, INHBA, INSR, IP6K2, IREB2, IRS1, ISG15, ITGA2, ITPKC, ITPRID2, JAZF1, JOSD1, JUN, KAZN, KDM2B, KDM5B, KIAA0513, KIAA0586, KIAA0825, KIAA1217, KLF6, KLF9, KLHDC10, KMT2E,
KRT13, KRT18, KRT19, KRT8, KRT80, KYNU, LAMC1, LAMTOR1, LAPTM4A, LARP1, LDAH, LEPROT, LGALS1, LGALS3, LGALS3BP, LIMA1, LITAF, LMAN1, LMNA, LOC102724023, LPP, LRP10, LRP1B, LSMEM2, LURAP1L,
MACC1, MACF1, MAML2, MAP3K1, MAP3K13, MAPK3, MARCHF10, MARCHF9, MBD5, MBNL2, MCL1, MDK, MECOM, MEF2D, METAP2, MGLL, MIDEAS, MIGA1, MIPOL1, MLPH, MMP12, MORF4L2, MPG, MPP2, MPP7,
MPZ, MREG, MRPL13, MRPS18B, MUC1, MUC16, MUSK, MYADM, MYH14, MYH9, MYO16, MYO1B, MYO6, N4BP1, N4BP3, NAALADL2, NACC2, NALF1, NAV1, NBEA, NCOA3, NDE1, NECAB1, NEDD4L, NEDD9,
NHLRC3, NIBAN2, NMD3, NOTCH2, NOVA1, NR4A1, NRCAM, NT5DC3, NUBPL, NUCB1, NUCB2, NUFIP2, OSBPL9, PALLD, PAPSS2, PARD6B, PARP14, PATJ, PAWR, PBX3, PCED1B, PCSK1N, PDCD4, PER3, PHF21A,
PIK3C2B, PIK3CA, PIP5K1A, PJA2, PKP4, PLAC1, PLCD3, PLCH1, PLEKHA6, PLEKHF2, PLIN3, PNKD, POLL, PPL, PPM1E, PPM1K, PPP2R2A, PRKAG2, PRLR, PRRT3, PRSS8, PRUNE1, PRXL2A, PSMA5, PSME1,
PTGR1, PTPN12, QPRT, R3HCC1L, RAB11FIP1, RAB29, RAB31, RAB5C, RAB7A, RAB9A, RAD23B, RAD51B, RALGAPA2, RASSF3, RBM23, RBM47, RBMS1, RDX, REST, RFX3, RHOC, RHOD, RHPN2, RIGI, RIMS2,
RIPK2, RIPOR3, RNASEK, RNF168, RNF24, RNF43, RNFT1, RORA, RPL18, RPL18A, RPL28, RPL34, RPL35A, RPL36, RPL37, RPS18, RPS27, RPS28, RPS9, RSRC2, RTN2, RTN3, S100A14, SAMD12, SAMD4A,
SAMD8, SAMD9, SCD, SCMH1, SCN8A, SEL1L, SEMA3B, SEPHS2, SERINC1, SERINC5, SERPINA3, SERPINE1, SFTPA2, SGCG, SHB, SKIL, SLC25A25, SLC25A43, SLC38A1, SLC39A6, SLC6A14, SLC7A2, SLC9A1, SMARCC2, SMIM14,
SNX27, SOX4, SP100, SPATA17, SPNS1, SPOPL, SPTSSB, SQSTM1, SREBF1, SRFBP1, SRGAP1, SSH2, STAT1, STAT2, STC2, STX16, SUCO, SYT12, TACSTD2, TANC2, TANK, TBL1X, TBL1XR1, TGFB2, TGOLN2,
THOC2, TIMP1, TIMP3, TMC4, TMED10, TMEM150C, TMEM161A, TMEM64, TMEM9, TMEM94, TMSB10, TNFRSF11B, TNPO2, TNRC6B, TOB1, TOB2, TOM1L2, TPD52L2, TPM1, TPM4, TRAM1, TRERF1, TRIM4, TRIM56, TSC22D2,
TSPAN12, TSPAN15, TTC7A, TTLL10, TUBA1A, TUBD1, TUFT1, TXNIP, TXNRD1, UBE4A, UBE4B, UBL3, UBL4A, UBR1, UCP2, UGDH, UPK2, USP40, UST, UTRN, VASP, VAV3, VCL, VMP1, WDFY1,
WDR26, WDTC1, WEE1, WIPF1, WSB1, WWP1, WWTR1, XBP1, XKR6, YWHAZ, ZBTB20, ZBTB46, ZFAND3, ZFHX2, ZMYM5, ZMYND8, ZNF217, ZNF37A, ZNF609, ZNF703, ZNF736, ZNF821, ZNF83

Down-regulated or lower (500):
ABAT ABTB2 ACBD6 ACSL3 ADAM10 ADAMTS19 ADARB1 ADCY1 ADCY9 ADNP AGO3 AK1 AKAP13 AKAP9 AKT1 ALCAM ALMS1 ANKRD11 ANKS1A ANP32B APBB2 APLP2 APPBP2 APRT ARFGEF2
ARHGAP10 ARID4B ARTN ASAP1 ASH1L ASPM ATAD2 ATF5 ATP2B1 ATP5MJ ATP9A ATRX ATXN7L1 AVEN BAZ1A BCL2 BDP1 BICD1 BICRAL BIRC6 BLTP2 BMPR2 BPTF BRCA1 BRCA2
BRD2 BRI3BP BRIP1 BRWD1 BSG BTAF1 BTBD7 CADM1 CALCR CAMKMT CAMSAP2 CANX CASK CBX5 CCAR1 CCDC170 CCND1 CCNI CDC42BPB CDK5RAP2 CELF1 CELSR1 CENPP CEP350 CHD1
CLASP2 CLSTN2 COMMD10 COP1 COPE CORO1B CPA6 CREBBP CSDE1 CSE1L CST3 CTCF CTNND2 CUX1 CYP20A1 DCXR DDX27 DDX56 DDX6 DGKH DHCR7 DHX9 DIDO1 DIP2B DIP2C
DLG1 DNA2 DNAJC1 DNAJC5 DNMT1 DNPEP DOCK1 DPY19L4 DSTYK DTNB DYNC1H1 DYRK1A ECPAS EEA1 EEF1D EEF2 EHBP1 EIF3B EIF4B EIF4G1 EIF4G3 EIF5 ELF2 ELK4 EML4
ENOSF1 EPB41L2 EPHA4 EPHA6 EPRS1 EPS15L1 ERBIN ERH ESR1 EVL EXOC6 EZH2 FAF1 FAM234A FANCI FBXL17 FBXW5 FGF12 FLNB FREM2 FRMD5 FRYL GABPB1 GAPDH GDI2
GEN1 GFPT1 GFRA1 GGA2 GLCCI1 GLYR1 GNAQ GNAS GOLGB1 GPATCH8 GPC6 GPHN GPR137C GRB2 GREB1L GRHL2 GSE1 GTF2I GTF3C1 HACD2 HADHA HDGFL3 HDLBP HEATR6 HECTD1
HELLS HELZ HERC2 HLCS HM13 HMGN1 HNRNPF HS3ST3A1 HS6ST3 HSP90AA1 HSP90AB1 IFNAR1 ILF3 INO80 INPP4A INPP4B IQANK1 IQGAP1 ITGB5 ITPR2 JARID2 JMJD1C KAT6B KDM2A KIAA1671
KIF20B KIF21A KMT2A KMT2C KPNA1 KPNB1 KTN1 LARGE1 LARP1B LDLRAD4 LGALS12 LLGL2 LMBR1 LMNB1 LMX1B LOC112694756 LONP2 LRBA LRCH3 LTBP1 LUC7L LYPLA1 MACROD2 MAGI3 MALRD1
MAML3 MAN1A2 MAP2K1 MAP3K2 MAP3K3 MAP4K3 MAP7 MARCHF7 MARK3 MAST2 MCCC2 MCM4 MDGA2 MDM2 MED13 MED13L MEF2A METTL8 MICU2 MKI67 MON2 MROH1 MRPS21 MSI2 MTCH2
MTCL2 MTHFD1L MYBL1 MYO1E MYO5A MYO5C MYO9B NAA15 NAP1L1 NCAPG2 NCKAP5 NCOA2 NCOR1 NCOR2 NDUFAF6 NEO1 NFATC3 NHP2 NHSL1 NOL11 NOP56 NOP58 NOS1AP NPAS3 NRDC
NRG3 NRIP1 NRP1 NTN1 NUCKS1 NUDC NUDT5 NUP160 NUP210 NUP214 ODF2 OPA3 OSBPL10 P4HB PABPC1 PAN3 PAPOLA PARD3 PARD3B PCBP2 PCNT PCNX4 PCSK6 PCYOX1 PDS5A
PDXK PDZRN3 PFN1 PHACTR2 PHLPP2 PHPT1 PIK3R1 PIP4K2A PITPNA PITPNC1 PKM PLCB1 PLCB4 PLEC PLEKHA5 PLOD2 PLXDC2 PLXNA4 PMEPA1 POLA1 POLK PPA2 PPDPF PPIA PPM1D
PPP1CA PPP1R12A PPP2R5E PREX1 PRIM2 PRKAR2A PRKCA PRKDC PRMT1 PRPF3 PRPF6 PRPF8 PRR11 PRRC2B PSMB7 PSMC5 PSMF1 PTBP1 PTPN1 PTPRA PTPRG PUS7 RAB14 RAB22A RABEP1
RABL6 RANBP17 RBM15 RC3H1 RCL1 RCOR1 REPS1 REV3L RGS6 RNASE3 RNF115 RNF216 ROCK1 RPL12 RPL32 RPL35 RPLP1 RPN1 RPRD2 RPS11 RPS2 RPS24 RPS6KB1 RPS8 RSL1D1
RSRC1 S100A10 SBNO1 SCAI SCLT1 SDK1 SEC11A SECISBP2 SENP6 SEPTIN6 SEPTIN9 SERBP1 SERPINA2 SET SETD5 SETX SFPQ SH3BP5 SIDT1 SIPA1L1 SLC12A2 SLC24A3 SLC25A21 SLC4A7 SLC7A5
SLMAP SLTM SMC3 SMC4 SMG6 SMIM44 SMURF2 SMYD3 SNTB2 SNX5 SOS1 SPATS2L SPIDR SPPL2A SPRED2 SPTLC2 SQLE SRRM2 SSR4 STAT3 STIP1 STK24 STRN3 STXBP5 SUGP2
SULF2 SVIL SYNE2 SYNGR2 TAF3 TAOK1 TASOR2 TBC1D5 TBC1D9B TCERG1 TCF25 TENM3 TET2 THRAP3 THSD4 TIMELESS TLK1 TMCC1 TMEM120B TMEM164 TMEM192 TMEM65 TMPO TMPRSS4 TMTC2
TNRC18 TNRC6C TOP1 TP53 TPT1 TRAPPC9 TRIM33 TRIM37 TRIO TRIP12 TRPM7 TSC22D1 TTC3 TUBA1B TUBB4B UBB UBE2G1 UBR3 UBR5 UBXN4 UGCG USP25 USP32 USP34 VAV2
VCP VPS72 VTI1A VWA8 WDHD1 WDR33 WDR45 WWOX XPO4 XPR1 XRCC6 XXYLT1 YWHAB YWHAE ZBTB35 ZC3H13 ZC3H14 ZC3HAV1 ZFAND6 ZMYND11 ZNF280D ZNF33A ZSWIM5 ZZEF1 ZZZ3
